Modules of co-essential genes from genome-wide CRISPR screens of cancer cell lines (Wainberg and others, 2021)
Organism: Homo sapiens

Module 520: C1orf192, C6orf58, CDC14A, HRASLS, IQCD, TRMT13, ZNF639
Module 521: C7orf25, CDH2, FAM83A, FBXO32, GEN1, GTPBP1, GTPBP2, WDR12
Module 522: AHSA2, C7orf34, CCDC88A, CTNNA2, LRRTM1, PAPOLG, TRABD2A, USP34, VRK2
Module 523 (enriched for actin filament polymerization): ASB7, C1orf85, C7orf49, MICALL2, TMEM192
Module 524: ANKRD7, ASZ1, C7orf62, DUS4L, MRPS33, SGCE
Module 525: B4GALT2, BEST4, BMP8B, BSND, C1orf123, C1orf228, C1orf50, C8A, CC2D1B, CCDC17, CDCP2, COL9A2, CPT2, CTH, DAB1, DIRAS3, ERMAP, EXO5, FAAH, FAM183A, GPX7, GUCA2B, HECTD3, HEYL, HIVEP3, HOOK1, HPCAL4, HPDL, HYI, INSL5, KLF17, KNCN, LEPRE1, LURAP1, MFSD2A, MPL, MUTYH, PCSK9, PODN, PPT1, PTCH2, PTGER3, RAB3B, RIMKLA, RIMS3, SAMD13, SCMH1, SLC1A7, SLFNL1, ST3GAL3, TCTEX1D4, TESK2, TIE1, TMEM53, TMEM61, TSPAN1, TXNDC12, WDR65, ZFP69, ZFP69B, ZNF684, ZNF691, ZYG11B
Module 526 (enriched for negative regulation of cell differentiation): ALDH4A1, ARHGEF19, C1QB, CLCN6, CLCNKA, DNAJC16, ECE1, ESPN, FAM131C, FAM76A, HTR6, LOC391003, LZIC, MMP23B, MTFR1L, MUL1, NBL1, NCMAP, NECAP2, NIPAL3, PRAMEF10, PRAMEF12, PRAMEF14, PRAMEF20, PRAMEF6, PRAMEF7, PRAMEF8, RPS6KA1, RSG1, TMEM82, WDTC1, WNT4
Module 527 (enriched for cellular response to retinoic acid): ABCA1, C9orf156, C9orf85, NUP188, TDRD7, UTF1, WNT9A, ZBTB26
Module 528 (enriched for structural constituent of eye lens): ACADL, C2orf80, C9orf84, CPO, CRYGA, CRYGB, CTLA4, FAM134A, MDH1B, OR1B1, PTH2R, TMEM237, TNP1, VIL1
Module 529: ARMC2, C6orf99, CCR6, FNDC1, GPR31, IYD, KATNA1, LPA, MTFR2, OPRM1, PCMT1, PHACTR2, PLG, PNLDC1, RPS6KA2, T, TCP10L2, TULP4, ULBP1, ZDHHC14
Module 530 (enriched for response to zinc ion): ABHD1, AGBL5, ALK, ATRAID, C2orf16, C2orf70, CCDC121, DPYSL5, DQX1, DTNB, FAM179A, FNDC4, GALM, GAREML, GCKR, HS1BP3, IFT172, ITGB1BP1, ITSN2, KHK, KRTCAP3, LBH, PLB1, RBKS, SEMA4F, SLC30A3, SPDYA, TCF23, TGOLN2, TLX2, TMEM214, TP53I3, TRIM54, ZNF512
Module 531 (enriched for calcium ion import): CACNA1E, CCDC140, DES, FCRL2, OR11L1, PRR14L
Module 532 (enriched for regulation of immune response): APOA2, ARHGAP30, ATP1B1, C1orf105, C1orf61, CACYBP, CD1B, CD5L, DCST1, DDR2, DEDD, DNM3, DPT, ETV3L, FAM163A, FCGR2B, FCRL3, FCRL4, FCRL5, FMO2, FMO3, GPA33, GPR52, HAPLN2, ITLN2, KIAA1614, LRRC52, METTL18, MUC1, MYOC, NES, OR10J5, PAQR6, PEAR1, PVRL4, RRNAD1, RXFP4, RXRG, SEC16B, SELL, SELP, SH2D1B, SLAMF1, SLAMF7, SLC19A2, SLC25A44, SLC9C2, SWT1, THBS3, TMCO1, TNFSF4, TOR3A, TTC24, UBQLN4, VANGL2, XCL1
Module 533 (enriched for positive regulation of cytokine secretion): CADM1, CBR4, GLYATL1, SHROOM3, TDRP
Module 534 (enriched for sensory perception of smell): CALCR, OLFML1, OR51I1, OR52B2, OR5P2, PIWIL4, SYT9, ZNF214, ZNF562
Module 535 (enriched for metallocarboxypeptidase activity): AGBL3, ARHGEF5, ATP6V0A4, BRAF, CALD1, CCDC136, CPA1, CPED1, CTAGE4, EPHB6, FLNC, GRM8, LRRC4, OR2F2, OR9A2, OR9A4, PODXL, PRRT4, PRSS1, PRSS37, RAB19, RNF148, SLC37A3, STRA8, TAS2R3, THAP5, TMEM140, TRPV5, TSGA13, WEE2, ZNF746, ZNF783
Module 536: CALHM2, FRAS1, HAS1, HELB, IFNG, LRRC10, NRIP2
Module 537 (enriched for mitotic spindle pole): ASPM, CALM2, CDK5RAP2, DYNC1LI2, DYNLRB1, HMMR, NDE1, PFDN1, PFDN5, SPAG5, TPX2, TUBB4B
Module 538 (enriched for response to endoplasmic reticulum stress): ABCF1, C1orf27, CDK5RAP3, DDRGK1, DDX31, DNAJC21, EBNA1BP2, EFTUD1, GNL1, GPATCH4, NEMF, NOLC1, PINX1, RBM34, RPF1, SBDS, TRPM7, UBA5, UFC1, UFL1, UFM1, UFSP2, WDR89, ZNF622
Module 539 (enriched for complement activation): AGTRAP, ALDH4A1, C1QB, CAMK2N1, CATSPER4, CD52, ECE1, ESPN, EXTL1, FAM131C, FAM76A, FCN3, FUCA1, GPR3, HTR6, IL22RA1, LDLRAD2, LUZP1, LZIC, MTFR1L, MUL1, MYOM3, NBL1, NCMAP, NIPAL3, NR0B2, OTUD3, PADI1, PADI3, PARK7, PLEKHG5, PRAMEF7, PRAMEF8, RPS6KA1, RSG1, SFN, TAS1R2, TCEA3, TMCO4, TNFRSF1B, UBXN10, WDTC1, WNT4, ZNF436
Module 540 (enriched for steroid binding): CAMKMT, HSD11B2, KLC2, PHOX2A, SLCO2A1, ZNF354A
Module 541 (enriched for histone demethylase activity): ALDH5A1, CAP2, CD83, CDKAL1, DCDC2, DTNBP1, EDN1, ELOVL2, FAM8A1, GCNT2, GPLD1, HIST1H1T, HIST1H4A, JARID2, KDM1B, KIF13A, MBOAT1, MCUR1, NEDD9, NRSN1, PRL, RANBP9, RNF144B, RNF182, SCGN, SIRT5, SLC17A2, SLC17A4, SMIM13, STMND1, SYCP2L, TBC1D7, TMEM170B, TPMT
Module 542 (enriched for nucleosome): CAPN2, CAPN9, DISC1, GPR137B, HIST3H2BB, HIST3H3, MARC1, OBSCN, PYCR2, RAB4A, SIPA1L2, TRIM17, WNT3A, ZNF695
Module 543: ACTL6B, AGFG2, ALKBH4, ANKRD7, ARPC1B, ASZ1, AZGP1, C7orf43, C7orf61, CAPZA2, CAV1, CAV2, CFTR, CLDN15, CNPY4, CPA1, CPED1, FAM200A, FBXO24, FOXP2, GATS, GJC3, GRM8, HBP1, IFRD1, IFT22, IMMP2L, KCND2, LAMB1, LRCH4, LRRN3, MBLAC1, MOGAT3, MUC12, NAPEPLD, NYAP1, OR2AE1, PCOLCE, PILRA, PON3, PPP1R3A, PVRIG, RNF148, SLC12A9, SLC26A5, ST7, TES, THAP5, TSPAN12, UFSP1, WNT16, WNT2, ZKSCAN1, ZNF277, ZNF789, ZSCAN21, ZSCAN25
Module 544: AAED1, ABCA1, ALDH1A1, AUH, BARX1, C9orf153, C9orf43, C9orf47, CTSV, DIRAS2, ECM2, FAM120A, FBP1, FBP2, GADD45G, GNA14, GOLM1, HSD17B3, IDNK, KIAA0368, KIF27, MSANTD3, NFIL3, NINJ1, NUTM2G, NXNL2, OGN, PHF2, PTBP3, ROR2, S1PR3, SEMA4D, SHC3, SPATA31E1, TMEFF1, ZNF169, ZNF510, ZNF782
Module 545: CARF, CDC20B, EGFL7, PHC3, RPS18, USP3
Module 546 (enriched for regulation of Wnt signaling pathway): CARM1, CBFB, CNOT11, MGEA5, RUNX1, RUNX2
Module 547 (enriched for proteasome core complex): ABCE1, ALG11, CARS, CCT3, COPB2, CPSF3L, CSE1L, EIF2S1, ETF1, GGPS1, HNRNPK, NARS, NEDD8, NHP2L1, NUTF2, PHF5A, POLR2E, POLR3A, PSMA1, PSMA2, PSMA4, PSMA5, PSMA6, PSMD14, RABGGTA, RABGGTB, SF1, SMU1, SNRPD1, SNRPF, SNRPG, SRP54, TRAPPC3, U2AF1, VCP, YARS
Module 548: CARTPT, CCDC179, ERRFI1, GABRA2, IFI27L1, TMIE
Module 549 (enriched for telomerase RNA binding): CASC3, SMG6, SMG7, SMG8, WIBG, XRN1
Module 550: CASP6, LYPD6B, PRR34, SLC16A14, TCTA, ZKSCAN5, ZNF860
Module 551 (enriched for Golgi to plasma membrane protein transport): AMN, ANKRD50, CASP9, CCDC127, HPR, PXDN
Module 552 (enriched for regulation of neuron differentiation): CASZ1, CHDH, KIAA1377, RAB38, THBS2
Module 553 (enriched for positive regulation of JAK-STAT cascade): BTN2A2, CATSPER1, CELA2B, CYP4A22, GH1, GH2, LAIR2, NAT8, PSG3
Module 554 (enriched for cell differentiation): CAV3, EDARADD, FMN2, JMJD4, MYBPH, OR2C3, STX2
Module 555 (enriched for histone-lysine N-methyltransferase activity): ARHGAP29, ASH1L, CBLB, CCNE1, FERMT2, KIDINS220, MECOM, PAX8, SOX17, XPR1
Module 556 (enriched for mRNA catabolic process): CBLL1, GNB2L1, KIAA1429, METTL14, METTL3, RBM15, WTAP, YTHDF2, ZC3H13
Module 557 (enriched for proteasome core complex): CHCHD1, CHEK1, CNIH4, EIF2S1, ETF1, FAM25G, FOXD4, HAMP, HNRNPK, JAZF1, NBEAL1, NHP2L1, NUTF2, PHF5A, POLR2E, PPARGC1B, PSMA1, PSMA6, PSMB3, RPL17, RPL37, SMU1, SNRPB, SNRPD1, ST20, TSPYL5, ZNF728
Module 558 (enriched for negative regulation of gene expression, epigenetic): BAHD1, BMI1, BRPF1, CBX4, CCDC71L, CDYL, CRAMP1L, DOT1L, EED, EZH2, ING5, JADE2, KMT2A, MEAF6, MEN1, MLLT10, MTF2, NSD1, PCGF1, PSIP1, RING1, SMCHD1, SUZ12, ZNF800
Module 559: CC2D2A, FAM86B2, KRTAP1-5, MBLAC2, MC1R, MFSD9, ZNF518B
